# Talc_NCI-H2122

Organism: Homo sapiens
Source: Harmonizome dataset Tahoe Therapeutics Tahoe 100M Perturbation Atlas
Set type: drug perturbation
Association: gene-drug perturbation associations by differential expression of gene following drug perturbation
Measurement: gene expression by RNA-seq

Talc perturbation in NCI-H2122 cell line (Tahoe Therapeutics)

Increased expression (100):
GRB10, FNDC3B, SAMD4A, GAPDH, ATP2C2, FN1, ESYT2, PLAUR, LAMB3, SERPINE1, ERRFI1, P4HA1, PLOD2, GBE1, FAM13A, PTMA, NDRG1, ITGB1, PABPC1, ITGA2, CEMIP, COL6A3, IFIT3, BNIP3L, MMAB,
SETD5, ELL2, STC1, RBPJ, RPS6, MAML2, HLA-B, NAV1, JMJD1C, GNAQ, HIVEP2, TNPO1, NAP1L1, BRIP1, ANKRD12, EGLN3, KRT17, IFIT2, SEPTIN2, SSH2, SOD2, IQGAP1, ATP13A3, USP3, NAMPT,
ACTG1, SBF2, IGFBP3, HMGA2, ARHGAP21, BACE2, YAP1, SMAD3, PARD3, PRKCA, ZBTB20, VIM, GFPT1, ARFGAP3, INTS6, IGF2, NPEPPS, PDPK1, ATOSA, WAC, TXNIP, TPT1, FTH1, NT5C2, MT2A,
AKAP9, SNTB1, RPLP1, BZW1, TRPM7, OGA, ABCG1, STK24, SPTBN1, NGLY1, WARS1, RAB10, MMP1, ZSWIM6, CRADD, UBE2E2, LAMC2, NHSL1, ANTXR2, RACK1, FSCN1, RNF24, UBE2H, AHNAK, ADAMTS6

Decreased expression (100):
- IFIH1 (interferon induced with helicase C domain 1)
- SPAG9 (sperm associated antigen 9)
- ACSL3 (acyl-CoA synthetase long chain family member 3)
- HSP90AA1 (heat shock protein 90 alpha family class A member 1)
- XPR1 (xenotropic and polytropic retrovirus receptor 1)
- STK17A (serine/threonine kinase 17a)
- ZC3HAV1 (zinc finger CCCH-type containing, antiviral 1)
- RSAD2 (radical S-adenosyl methionine domain containing 2)
- PPFIBP1 (PPFIB scaffold protein 1)
- RIGI (RNA sensor RIG-I)
- MAP4K4 (mitogen-activated protein kinase kinase kinase kinase 4)
- KANSL1 (KAT8 regulatory NSL complex subunit 1)
- SH3KBP1 (SH3 domain containing kinase binding protein 1)
- TANC1 (tetratricopeptide repeat, ankyrin repeat and coiled-coil containing 1)
- NRG1 (neuregulin 1)
- SLC2A13 (solute carrier family 2 member 13)
- CHORDC1 (cysteine and histidine rich domain containing 1)
- PRRC2C (proline rich coiled-coil 2C)
- FNDC3A (fibronectin type III domain containing 3A)
- PTPRD (protein tyrosine phosphatase receptor type D)
- SMYD3 (SET and MYND domain containing 3)
- OASL (2'-5'-oligoadenylate synthetase like)
- ANKHD1 (ankyrin repeat and KH domain containing 1)
- PAPOLA (poly(A) polymerase alpha)
- DIP2B (DIP2 acetate--CoA ligase B (putative))
- TAX1BP1 (Tax1 binding protein 1)
- ROCK2 (Rho associated coiled-coil containing protein kinase 2)
- RAD51B (RAD51 paralog B)
- PDE10A (phosphodiesterase 10A)
- PPP3CA (protein phosphatase 3 catalytic subunit alpha)
- AFF4 (ALF transcription elongation factor 4)
- GNL2 (G protein nucleolar 2)
- THSD4 (thrombospondin type 1 domain containing 4)
- SLMAP (sarcolemma associated protein)
- MDM2 (MDM2 proto-oncogene)
- SEMA3A (semaphorin 3A)
- NBAS (NBAS subunit of NRZ tethering complex)
- PSD3 (pleckstrin and Sec7 domain containing 3)
- CREBBP (CREB binding lysine acetyltransferase)
- SYT1 (synaptotagmin 1)
- FOXP1 (forkhead box P1)
- VCL (vinculin)
- FAT1 (FAT atypical cadherin 1)
- CUL3 (cullin 3)
- B4GALT5 (beta-1,4-galactosyltransferase 5)
- CD55 (CD55 molecule (Cromer blood group))
- PJA2 (praja ring finger ubiquitin ligase 2)
- PDLIM5 (PDZ and LIM domain 5)
- SOX4 (SRY-box transcription factor 4)
- COPA (coat protein complex I subunit alpha)
- ARHGAP5 (Rho GTPase activating protein 5)
- SMCHD1 (structural maintenance of chromosomes flexible hinge domain containing 1)
- LUC7L3 (LUC7 like 3 pre-mRNA splicing factor)
- EIF3A (eukaryotic translation initiation factor 3 subunit A)
- MRTFA (myocardin related transcription factor A)
- APP (amyloid beta precursor protein)
- AKAP12 (A-kinase anchoring protein 12)
- TBL1XR1 (TBL1X/Y related 1)
- WSB1 (WD repeat and SOCS box containing 1)
- REV3L (REV3 like, DNA directed polymerase zeta catalytic subunit)
- MORC3 (MORC family CW-type zinc finger 3)
- EGFR (epidermal growth factor receptor)
- NF1 (neurofibromin 1)
- NALF1 (NALCN channel auxiliary factor 1)
- RTN4 (reticulon 4)
- BPTF (bromodomain PHD finger transcription factor)
- NR3C1 (nuclear receptor subfamily 3 group C member 1)
- TAF1D (TATA-box binding protein associated factor, RNA polymerase I subunit D)
- RPL35A (ribosomal protein L35a)
- SLC38A1 (solute carrier family 38 member 1)
- IFIT1 (interferon induced protein with tetratricopeptide repeats 1)
- GPC6 (glypican 6)
- ARID4B (AT-rich interaction domain 4B)
- EPS8 (EGFR pathway substrate 8, signaling adaptor)
- TRIO (trio Rho guanine nucleotide exchange factor)
- MTUS1 (microtubule associated scaffold protein 1)
- TEAD1 (TEA domain transcription factor 1)
- NIPBL (NIPBL cohesin loading factor)
- LMO7 (LIM domain 7)
- FRMD5 (FERM domain containing 5)
- MAP4K5 (mitogen-activated protein kinase kinase kinase kinase 5)
- FTO (FTO alpha-ketoglutarate dependent dioxygenase)
- MON2 (MON2 regulator of endosome-to-Golgi trafficking)
- JAK1 (Janus kinase 1)
- PHLDA1 (pleckstrin homology like domain family A member 1)
- TRA2A (transformer 2 alpha homolog)
- KDM5B (lysine demethylase 5B)
- B2M (beta-2-microglobulin)
- RNF149 (ring finger protein 149)
- COG5 (component of oligomeric golgi complex 5)
- MED13 (mediator complex subunit 13)
- RBM25 (RNA binding motif protein 25)
- HSP90AB1 (heat shock protein 90 alpha family class B member 1)
- TMEM165 (transmembrane protein 165)
- MARCHF6 (membrane associated ring-CH-type finger 6)
- LPP (LIM domain containing preferred translocation partner in lipoma)
- DST (dystonin)
- SYNE2 (spectrin repeat containing nuclear envelope protein 2)
- CTNNA1 (catenin alpha 1)
- TJP1 (tight junction protein 1)
